# AC-53-OM41_1uM

Organism: Homo sapiens
Source: Harmonizome dataset NIBR DRUG-seq U2OS MoA Box Gene Expression Profiles
Set type: drug perturbation
Association: gene-drug perturbation associations by differential expression of gene following drug perturbation
Measurement: gene expression by RNA-seq

Dose=1uM, Prucalopride, 5-HT4 Agonists targeting HTR4 (Novartis, 3052762)

Increased expression (4):
BLVRB, RPS11, JPT1, SRP14

Link: https://pubchem.ncbi.nlm.nih.gov/compound/3052762
